# Decreased resistance to drug in CH12F3, 5-Azacytidine 0.125 µM

Organism: Mus musculus
Source: BioGRID ORCS
Library: CRISPRn targeted mouse library (Liu, 2020) (CRISPRn, knockout, Cas9)
Format: Pool, negative selection
Genes scored: 566
Analysis: MaGeCK
Hit criterion: Score.1 (p-Value) < 0.05 AND Score.2 (FDR) < 0.05
Study: Liu X (2020), PMID 32355287

The authors combined chemical screens using 36 DNA-damaging compounds with targeted CRISPR knockout screens focused on 414 DNA repair genes in the mouse CH12F3 lymphoma cell line.

Hits (30):
- Pcna (proliferating cell nuclear antigen): p-Value 4.96e-06
- Hspd1 (heat shock protein 1 (chaperonin)): p-Value 4.96e-06
- Nsmce2 (NSE2/MMS21 homolog, SMC5-SMC6 complex SUMO ligase): p-Value 4.96e-06
- Chaf1b (chromatin assembly factor 1, subunit B): p-Value 4.96e-06
- Ywhae (tyrosine 3-monooxygenase/tryptophan 5-monooxygenase activation protein, epsilon polypeptide): p-Value 4.96e-06
- Fancg (Fanconi anemia, complementation group G): p-Value 2.48e-05
- Kif22 (kinesin family member 22): p-Value 2.48e-05
- Smc6 (structural maintenance of chromosomes 6): p-Value 5.46e-05
- Baz1b (bromodomain adjacent to zinc finger domain, 1B): p-Value 6.45e-05
- Nthl1 (nth (endonuclease III)-like 1 (E.coli)): p-Value 8.44e-05
- Exo1 (exonuclease 1): p-Value 9.43e-05
- Pold1 (polymerase (DNA directed), delta 1, catalytic subunit): p-Value 0.000213
- Slf1 (SMC5-SMC6 complex localization factor 1): p-Value 0.000303
- Ptbp1 (polypyrimidine tract binding protein 1): p-Value 0.000442
- Ruvbl1 (RuvB-like AAA ATPase 1): p-Value 0.000442
- Rfc1 (replication factor C (activator 1) 1): p-Value 0.000442
- Smc3 (structural maintenance of chromosomes 3): p-Value 0.000561
- Brcc3 (BRCA1/BRCA2-containing complex, subunit 3): p-Value 0.00062
- Rpa3 (replication protein A3): p-Value 0.000829
- Pwwp3a (PWWP domain containing 3A, DNA repair factor): p-Value 0.000849
- Smc5 (structural maintenance of chromosomes 5): p-Value 0.000869
- Ppp4c (protein phosphatase 4, catalytic subunit): p-Value 0.000948
- Usp10 (ubiquitin specific peptidase 10): p-Value 0.0011
- Rpa1 (replication protein A1): p-Value 0.00121
- Tonsl (tonsoku-like, DNA repair protein): p-Value 0.00131
- Rtel1 (regulator of telomere elongation helicase 1): p-Value 0.00135
- Lars1 (leucyl-tRNA synthetase 1): p-Value 0.00147
- Ercc6l (excision repair cross-complementing rodent repair deficiency complementation group 6 like): p-Value 0.0015
- Sfpq (splicing factor proline/glutamine rich (polypyrimidine tract binding protein associated)): p-Value 0.00206
- Hinfp (histone H4 transcription factor): p-Value 0.00262

Cells: CH12F3 (Lymphoma Cell Line)
Setup: Drug Exposure, 12 Days, 5-Azacytidine 0.125 µM
Phenotype: response to chemicals
